# Aldosterone-Induced Isolated Collecting Duct GSE122995 1

Organism: Mus musculus
Source: Enrichr library RNAseq Automatic GEO Signatures Mouse
Set type: genes differentially expressed between conditions of a GEO RNA-seq study

Up-regulated or higher (250):
1810010H24Rik, 4930550C14Rik, Adam11, Adamts7, Afp, Angpt1, Anxa9, Aqp2, Aqp3, Arhgap33, Arhgap4, Arhgdib, Arl4d, Arsg, Atp10b, Atp12a, Atp6v1g2, Avpr2, BC030867, BC067074, Birc5, Btc, Bub1, C130050O18Rik, Cacnb2,
Calb1, Calca, Camkk2, Cand2, Caps2, Casp3, Cc2d2a, Ccnb1, Ccnb2, Ccnd1, Cd8a, Cdc20, Cdc25c, Cdca3, Cdca5, Cdca8, Cdk1, Cdkn2c, Cdkn3, Cenpa, Cenpf, Ces1e, Chaf1a, Chaf1b, Chtf18,
Cirbp, Cited2, Ckap2, Cldn17, Col26a1, Col27a1, Cphx1, Cplx2, Crocc, Cyp2j11, Cyp4f39, D7Ertd443e, Daam2, Dab1, Dcaf4, Defb29, Depp1, Dlgap5, Dnah1, Dnai7, Dock3, Dpp4, E2f1, E2f2, Ebf4,
Ecrg4, Ednrb, Egr1, Ehd2, Elf5, Emilin2, Emx1, Ephb6, Epor, Espn, Etfbkmt, Evl, Fam117a, Fam171a2, Fam217b, Fbxl9, Fbxo40, Fnip2, Fos, Fosb, Foxm1, Frem2, Frmpd4, Fxyd4, Fzd1,
G0s2, G430095P16Rik, G6B, Gadd45b, Gata3, Gata3un, Gchfr, Gdf15, Gfra1, Gjb1, Gm11783, Gm19065, Gng7, Gpr19, Gprc5b, H1f10, H2-Q6, H2-Q7, H2-T23, H2-T27, Hdac7, Herc3, Hes1, Hpgd, Hsd11b2,
Hspg2, Ier2, Ier5l, Ifi203, Ifit1bl1, Ifitm3, Igf1, Iqce, Iqgap3, Irf1, Itga2b, Itm2a, Jun, Junb, Kazald1, Kcnt1, Kif22, Kif2c, Kif4, Kl, Klhdc9, Klk1b16, Knstrn, L1cam, Lama1,
Lhx1, Lin9, Lmx1a, Lrriq4, Marcksl1, Mcoln3, Meltf, Mettl27, Mfsd6l, Mill1, Mpped2, Mylip, Mymx, Ndrg1, Nek2, Nek8, Neurl3, Nfix, Nipal1, Nod1, Nr4a1, Nrarp, Nudt11, Oas1c, Id3,
Oscp1, Pbk, Pbld2, Pced1b, Pde8b, Phactr1, Phf7, Phlda1, Pimreg, Plppr1, Pole, Ppil6, Prdx4, Prr35, Prr5l, Ptger1, Ptprc, Ptprr, Rab36, Rasgrp2, Rasl11a, Rec8, Rgl3, Zfp36, Rnf186,
Rtkn2, S100g, Sack1f, Sbspon, Scamp5, Scnn1b, Scnn1g, Scube3, Scx, Shisa7, Slc10a4-ps, Slc2a8, Slc52a3, Slc8a1, Slfn2, Snn, Sofu1, Sorbs2, Spaca9, Spock3, Spr-ps1, Srcin1, Stc1, Strip2, Tafa5,
Tap1, Tbx2, Tcea3, Tcf19, Tcp11, Tfap4, Tipin, Tmem150c, Tmem86a, Top2a, Tpd52l1, Trim60, Trpm1, Trpv5, Tspoap1, Ttc22, Uba7, Ube2c, Vegfd, Vnn1, Vwa2, Xaf1, Ypel1, Zar1, Zc3h6

Down-regulated or lower (250):
6430548M08Rik 9130008F23Rik AC244694.1 Acot9 Adamtsl4 Adgrf5 Adgrg2 Adora1 Adora2b Aen Ahsa1 Akap12 Akap13 Alg12 Alox12 Ank Ankrd1 Arf6 Arfgef3 Arg2 Atp10a Atp2a2 Atp6v0a4 Atp6v0d2 Atp6v1c2
Atp6v1g3 Avpr1a B3gnt3 Banp Batf3 BC023829 Bcat1 Bdkrb2 Bmp6 Ca12 Cacna2d1 Cbr2 Cckbr Cdkn1a Cdr2 Cep85 Cers6 Chd9 Chordc1 Cited4 Clcn5 Cldn16 Cldn2 Cnbd2 Cntf
Col5a2 Coq10b Creld2 Crip1 Crym Csf2rb2 Ctps1 Ctse Cwh43 Cxcl12 Cyp4a12a Dcdc2a Ddit3 Derl2 Derl3 Dll1 Dnaja1 Dnajb11 Dnajb2 Dnajb9 Dynll1 Edem1 Ehd4 Elovl7 Emp2
Enox1 Ets2 Eva1b Exoc3l4 Fam124a Ficd Fkbp5 Flvcr1 Foxi1 Galnt18 Galnt3 Gjb3 Glipr1 Gls Glul Gm15459 Gm20518 Gm7367 Gm8355 Gpd1 Gpr37 Gprc5a Gsta1 Herpud1 Hmx2
Hrct1 Hspa5 Hspa8 Hspb1 Hspe1 Hsph1 Htr3a Hyou1 Ier3 Igfbp4 Ints3 Itga6 Itprid2 Jcad Kcnk1 Kctd1 Kdm5c Kit Klk1b24 Klk1b27 Klk1b3 Kynu Lcn2 Lipg Loxl4
Lpo Lrrc59 Lrrc8b Maff Manf Map3k3 Marveld3 Mettl1 Miga1 Mmd Mpzl3 Mrap2 Mrs2 Mtcl2 Nadk Ncs1 Nefl Ngf Nkain1 Nos1 Nptx1 Nrg1 Nsg2 Nt5dc3 Nupr1
Ostc Oxgr1 P4ha1 P4ha2 Pakap Pappa2 Pcdh1 Pdia4 Pdia6 Pgm5 Plcxd2 Plec Plet1 Plxna2 Ppa1 Ppm1j Pprc1 Prkcd Prkd1 Procr Proser2 Prr15 Prss12 Pvr Rab31
Rangap1 Rasal1 Rbm14 Rin1 Rpl3l Rrp12 S100a6 Sdf2l1 Sec11a Sec14l1 Sec23b Sec24d Selenok Sema3c Septin11 Serpinb6b Sfn Sfrp1 Sgk1 Sgms1 Sik1 Slc16a3 Slc18b1 Slc1a2 Slc25a30
Slc25a33 Slc27a2 Slc35b1 Slc4a9 Slco4c1 Spink8 Spmip3 Sqle Srxn1 Ssh2 St3gal1 St8sia6 Steap1 Stip1 Stk32b Stk40 Sulf2 Sult1a1 Syvn1 Thsd4 Tldc2 Tlr1 Tmem248 Tnfrsf12a Tnfrsf21
Tns4 Trhr Trmt61a Trp53inp2 Tshr Tspan5 Tuba1a Tuba1c Tubb2a Tubb2b Tubb4b Txndc11 Uap1 Ube2f Usp2 Vsig1 Wbp1l Wee1 Wnt10a Wnt6 Xbp1 Ywhag Zbtb16 Zfp648 Zhx3

Study: GSE122995
